Organism: Mus musculus
Source: Enrichr library SysMyo Muscle Gene Sets
Set type: genes differentially expressed in disease samples or models against controls
Resource: http://sys-myo.rhcloud.com/

Down-regulated or lower (10):
BC029722 Shank3 Snhg17 Art4 Abhd4 Adi1 Gm26782 Scand1 6820408C15Rik Pcif1

Gene list: MGS1306 Murine heart mir 1 2 133a 1 KO v WT E-MTAB-2727
Study: E-MTAB-2727
